LJP005 HT29 24H-XMD16-144-10
Homo sapiens, Enrichr library LINCS L1000 Chem Pert

Set type: genes differentially expressed after treatment with a drug or compound
Resource: https://clue.io/

Up-regulated or higher (199):
ABCB6, ABHD2, ACKR3, ACSL3, ADGRG2, AKR1C1, AKR1C2, ALDOC, AMDHD2, ASAH1, ASAP2, ATF3, ATP1B1, ATP2B1, ATP6AP2, ATP6V0D1, ATP6V1C1, ATP6V1G1, BAG3, BNIP3L, BRD2, BTG1, CALM1, CAP1, CAV2,
CCDC92, CCNG2, CD36, CDH1, CDIPT, CDKN1A, CDKN1C, CEMIP2, CES1, CLIC3, CLU, CRISPLD2, CSGALNACT1, CTSB, CTSL, CYB5R1, CYLD, CYP1B1, DAG1, DDX3Y, DEGS1, DNAJB2, DNAJC6, DSP, DSTN,
DUSP14, DYNC1LI2, EML1, EMP2, EPAS1, EPPK1, FABP4, FAM50A, FBXO21, FLRT3, FOXO3, FUCA1, FYN, FZD7, G6PD, GABARAPL1, GABARAPL2, GDI1, GNS, GPX3, GSN, H1-2, H2AC11, H2AC25, H2AC6,
H2AC8, H2BC12, H2BC12L, H2BC21, H2BC4, H2BC5, H2BC6, H2BC7, H2BC8, H2BC9, H3C10, H4C8, HBP1, HECA, HERC5, HEXIM1, HLA-E, HPSE, HSPA1A, HSPB8, IER5, IFI6, IGF2R, IL6ST, INSIG1,
ISG15, ISG20, JAK1, KDM3A, KDM5B, KIF2C, KLF4, KLHL24, KLK5, KLK7, KRT14, KRT16, LAMP2, LGMN, LRP4, MAF, MAFB, MAP1LC3B, MICB, MIR22HG, MXI1, MXRA7, MYO1B, MYO5A, NBPF10,
NDRG1, NEU1, NPC2, OGA, OSTM1, P4HA2, PCK1, PDPK1, PECAM1, PIK3R3, PINK1, PLCG2, PLK2, PLPP3, POR, PRKCD, PSAP, PTTG1IP, RAB9A, RBP4, REG1A, RETREG2, RIOK3, RPS4Y1, RRAGC,
RRBP1, RSRP1, RYBP, S100A7, SAT1, SC5D, SCD, SCPEP1, SELE, SELENOP, SERINC3, SERPINI1, SERTAD2, SIDT2, SKAP2, SLC16A6, SLC1A1, SLC25A4, SLC7A7, SMAD3, SNN, SOX9, SPINK2, SQSTM1, STK3,
STK38, STOM, STX12, STX7, STXBP1, TAX1BP1, TDRD7, TIMP2, TIMP3, TKTL1, TM7SF2, TPP1, TPST2, TSC22D3, TUBB2A, TUFT1, TXNIP, UBR2, UGCG, VDAC1, WDTC1, WIPI1, YPEL5, ZNF185

Down-regulated or lower (223):
ABCE1, ACSL5, ADH5, ADORA2B, ADSL, AIMP1, ALG8, ANP32A, ANP32E, ANXA1, APEX1, AREG, ARHGDIA, ARHGDIB, ATF1, ATF5, BANF1, BDH1, BRIX1, BYSL, C1QBP, CA12, CA2, CAD, CCDC86,
CDC25A, CDC45, CDK4, CEACAM5, CEACAM6, CHEK2, CRYZ, CTPS1, CXCL8, DCTPP1, DDX18, DDX21, DKC1, DLK1, DNAJC12, DPH2, DTL, DUT, EEF1E1, EIF4E, EIF5A, ELANE, EMG1, EREG, ESR1,
EXOSC2, EXOSC5, EXOSC8, FABP5, FAM86B1, FBL, FEN1, FXN, GAR1, GEMIN4, GINS1, GINS2, GNL3, GRIA2, GTPBP4, H4C3, HEATR1, HMGCS2, HNRNPDL, HNRNPH3, IFI16, IFITM3, IFRD2, IGL, IPO4,
IPO5, ITM2A, JADE2, KCNN4, LDHB, LGR5, LMNB1, LOXL1, LPAR1, LRRC17, LSM6, LSM7, LTF, LYRM4, LYZ, MAK16, MAL, MAPK13, MCM2, MCM3, MCM4, MCM5, MCM6, MCM7, METTL1,
MMP9, MPO, MRPL12, MRPL15, MRPL16, MRPL19, MRPL3, MRPL48, MRPS2, MRPS35, MRTO4, MSH6, MTA1, MTHFD1, MYC, NAT10, NBN, NDUFAF4, NETO2, NHP2, NIP7, NLE1, NME1, NME4, NOL11,
NOLC1, NOP16, NOP56, NPM1, NPM3, NT5DC2, OGFOD3, P2RX5, PA2G4, PAICS, PAK1IP1, PARP2, PCLAF, PDSS1, PEG3, PFAS, PIP, PLAT, PNN, POLD1, POLE2, POLR1G, PPARG, PPP1R14B, PPRC1,
PRDX2, PRIM1, PRMT1, PSD3, PTGER2, PTGS2, PUM3, PUS1, PUS7, PYCR1, RANBP1, RCN1, RFC3, RFC4, RPIA, RPP40, RRM2, RRP12, RRP15, RRP7A, RRS1, RUVBL1, SCGB1D2, SEH1L, SERPINA1,
SF3A3, SKP2, SLC19A1, SLC39A8, SNRPA, SNRPD1, SNRPE, SORL1, SPARC, SPRY2, SRM, SRP72, SRPRB, SRSF3, STEAP3, SUV39H1, SYNCRIP, TCERG1, TCN1, TFB2M, TFF3, TFPI2, THYN1, TIMM13, TIPIN,
TLCD3A, TMEM109, TMPO, TRAP1, TRMT11, TRMT13, TSEN2, TSPAN8, TSR1, TYMS, UCK2, UMPS, UNG, VARS1, WDR12, WDR3, WDR43, WDR74, WDR77, WNT5A, XIST, ZFAND1, ZWINT
